# A549 FLLL32 10NM 24H

Organism: Homo sapiens
Source: Enrichr library Sciplex Drug Perturbation Signatures 2025
Set type: genes differentially expressed after treatment with a drug or compound
Resource: https://jaspar.elixir.no/

Up-regulated or higher (500):
VKORC1L1, PDE3A, IGF2BP3, CDKAL1, RPS16, TUBA1B, LIN52, H3-3B, KCTD20, YTHDF2, WDR33, RASAL2, MTIF2, KPNA2, PPP6R2, CDIN1, PLPP2, SCARA3, ANP32A, LY6E, UTP20, KIDINS220, RALGAPB, TCF20, ATF7IP,
RSL1D1, CUL1, UBE2G1, LMNB2, CACNA2D1, SLMAP, RAB5A, MYO5C, ELOVL1, RPL31, POLA2, RPN1, BCAS4, LSM14A, MLEC, KRT81, USP32, ZNF43, TEAD1, HUWE1, DIP2B, WDR62, CEACAM6, GANAB, MIS18BP1,
NR3C1, PRPSAP2, FUBP1, GCLM, LNPEP, PCSK7, MAP7, GAPDH, PTGES3, MGST1, H2AX, RSRC2, COL4A3, LEPROT, LGALS1, NDUFB11, IQGAP2, MBTPS1, UBE3A, SRGAP1, STIL, FRA10AC1, CDK12, LTB4R, ARID1B,
SCD5, SEC23IP, BTAF1, GMCL1, TFB1M, CENPP, TAF2, ST3GAL2, DYM, ROCK2, ELOVL6, HSP90AA1, EXOC1, WWOX, FTL, DYNC2H1, CRTAP, TPM3, CBX3, SLC25A2, PCDH9, AFTPH, CTPS2, ZDHHC5, UBR3,
DNM2, IGSF11, CNTLN, PDSS1, SETD2, CTSD, CDK5, ZNRF3, HACD3, MUC5B, NSD2, UBE2R2, PDIA4, EIF5B, VWA8, SLIT3, SMAD6, SLC3A2, MTMR2, RRM1, FDXR, CYCS, PLOD2, ZNF704, CARD8,
MEIS2, CD44, CANX, CCT3, EPB41L2, LEPROTL1, XYLT2, DENND1A, MZT2A, LARP1, PARD3, PIP5K1A, HSP90B1, TKT, MYO10, EEPD1, CACUL1, AHCTF1, CNOT4, EFL1, BPTF, TADA2A, CKAP4, NPAS2, KPNB1,
AHCY, TTBK2, MSH3, NOP56, BRCA1, TTC21B, SUCO, NUP160, PLK1, MYADM, HECTD1, ENO1, PPM1B, CDCA2, SNRPD2, NAA20, EZH2, BAZ2B, TUFM, COL5A2, MTR, RFX7, KPNA1, ABTB3, RNF43,
PRMT3, DOCK5, SIPA1L3, WDHD1, KRT8, PPP1R12A, CLSPN, MED13L, TUBB, SMURF1, UBTF, TMPO, ULK2, IFT81, TLN1, OGA, ZNF280D, RPS7, ITGB1, RPS5, FBXO17, RPL27A, ULK4, RBBP8, TBCE,
TNS3, NCAPD2, RAB10, QTRT2, RAB33B, MCM10, RBBP5, ZFYVE16, CEP89, ZNF367, DENND5B, RALY, EIF3I, PES1, CD99L2, PSMB5, IGSF1, KPNA4, TBC1D5, PHKB, NOC2L, SOX9, KTN1, SRBD1, DEK,
STT3B, EHBP1, AURKA, RBM15, RPS8, TGFBR3, ALDH3A1, FANCI, FRS2, DCAF7, GPRC5A, NUCKS1, CCND3, DNAJC2, DHX36, MTA3, PSD3, FUBP3, LUC7L3, NUP107, FARSA, CORO1B, ADAM17, ASPM, SLC12A2,
ADAM10, ACBD6, LMNA, OAZ1, CLTC, SLC7A11, ZNF566, PTMA, CALR, PCMT1, PM20D1, NUMBL, CENPO, MYL6, XRCC6, KIF1B, DTL, GPBP1, NRP1, ILF3, INO80D, STK4, PCLAF, RPL6, POLR2L,
CSNK2A2, KHDC4, MMS22L, CCNI, ARF3, GTF2I, RPL37, PTPRM, NOTCH3, PTGES2, PFN1, TIMELESS, RAD54B, MYO9B, SUPT5H, GABRB3, AFAP1, ANTXR1, SOS2, CEP170, XPR1, RPS11, CUL2, POLR1A, SLC30A5,
RPS21, CAVIN1, AP2B1, TCERG1, BCAP31, AK1, NDC1, PIK3C2A, CKS2, RACK1, FAM168A, AHNAK2, CCNT1, NTRK3, TANGO6, DCBLD2, CEP192, ACTN4, PRKDC, TRAPPC9, MGST3, ACLY, RPL8, ACOT13, HNRNPC,
AVEN, LGR4, PPP3CB, LPCAT1, MRPL30, SLC2A6, NEMF, POLA1, PDE8A, MYH9, EIF5AL1, PPIB, SLC35F3, ANP32B, RTN3, SMYD3, FLNB, ASF1B, WDR26, PARN, NAMPT, ATL2, RPS27, BTBD2, TMEM147,
EPB41L1, DIPK1A, STRBP, CLIP1, ECE1, LRP6, PHF14, GAS2L3, ASH2L, RPL5, FTH1, OGDH, CMSS1, LCLAT1, KIF5B, ATRN, MAP2K3, DIAPH3, VPS35, NAP1L1, PIGL, SUCLG2, RPS3, TM9SF2, BSG,
KIFC3, SERINC3, TOP2A, RNF138, CENPF, ZNF143, MMAB, NUCB2, ATAD1, KRTAP11-1, BASP1, NR2C1, ANKLE2, ABHD2, FADS2, S100A6, SKAP2, ZBTB38, CEP112, LLGL2, FBXW11, PHIP, FLNA, ANLN, DAG1,
PDE4D, MTDH, SLC25A43, BARD1, RPL37A, CENPE, EIF4B, CTNNA3, EMP2, EPC2, HSPH1, BRD4, AFMID, GOPC, TCF7L2, RTN4, SINHCAF, WASF2, TUBA1C, S100A4, AKR1C2, UBXN1, PTMS, PAPSS2, KMT2C,
MCM7, RNPS1, KRT18, GKAP1, AKR1B10, PXMP2, RPS29, SLC20A2, RBM10, WASHC5, HM13, TTC19, SMARCC1, EIF4A1, GSR, RTN4RL2, RNF121, AHNAK, MAPKAP1, STAT6, DHX9, FNBP1L, EXO1, PHB1, ATP11B,
AMBRA1, BAZ1B, HIGD2A, POLR2A, LRIG1, CDYL, SSR2, BICD1, ZNF618, IMMP2L, RSRC1, TPI1, TTC7B, UBAP1, POLR3A, NDUFS8, PRC1, RPLP1, LINS1, PRIM2, HNF1A, LAMB3, HNRNPA2B1, RAD18, GNA12,
MIA2, GPAT3, AKR1C3, FAM13B, FAM114A1, ATRX, PDZD8, WDPCP, TPX2, PSMD1, VGLL4, NUP155, NIPSNAP1, CRIM1, COASY, BRI3BP, NDUFA13, EPN1, GIT2, ATG10, RPL3, ELAC2, DOCK9, RRBP1, PRKCE

Down-regulated or lower (499):
BLTP2, ABLIM1, EFNA5, PHYKPL, SLC20A1, ELF3, XRN2, ALDH1A1, INPP4B, HIF1A, SPIRE1, RAB11FIP1, HSPD1, ACBD3, PDLIM5, CFH, PRSS23, GRAMD1B, SUMF1, EIF3K, FRAS1, P3H4, GPRIN3, PAPPA, GPX2,
KHDRBS1, PROSER3, ATP1B3, KDM2A, RASA2, MEF2A, PUM1, ANXA1, TPM1, SUPT6H, GCC2, STK39, ABHD3, CLASP2, PDE7A, NCOA6, NOL10, OTUD5, LARS1, ASAP1, PTPN3, SHANK2, LRMDA, ERBIN, DHX57,
CSGALNACT1, PACSIN2, TET3, JUP, RFX3, KDELR1, CHD9, STARD13, ANAPC16, SNRNP70, TXNRD1, PSMD11, DGKD, PTGR1, ERC2, FSTL4, CWC27, ZMAT4, TGFBI, CAMK1D, CP, JMJD1C, TFPI, SQSTM1, SND1,
MAN2C1, FOSL1, TMEM192, ARHGAP12, DMXL1, ABI1, NCOA7, PSEN1, INVS, CPLX2, PRRC2C, NCOA1, GCLC, RAB6A, TP53I3, NUMB, COG5, EBF1, BMPR1A, ARHGEF28, TECPR2, ZFP36L2, GMDS, FCGBP, DENND4A,
SGO2, PTPN11, TANC1, FAM107B, SMIM29, STX16, ITPRIPL2, PLCB4, BBS4, LDLRAD4, ABHD17B, CPEB2, UBE2D2, NF1, CYP24A1, SPECC1, SPATS2L, HNRNPF, CKAP5, WWC1, TM4SF4, CNKSR3, SUPT16H, PIKFYVE, MDM2,
LPGAT1, PSMD5, SEMA4B, PON2, SSH2, DIS3L2, HDAC8, IL18, PALLD, KIAA1958, CUX1, MPHOSPH9, SPRED2, CLINT1, PLD3, TTC6, PSMD8, NFIB, MTFR1, RALGAPA2, PTPN12, MTUS1, IRS2, HNRNPL, TM4SF20,
FGL1, TMCC1, PKP4, PRKAG2, RBPMS, ARID1A, APP, ATXN3, FNDC3B, EIF3A, FGB, CLMN, YIPF4, SKIC3, NR1D2, IGFBP4, ATG7, UST, COMMD1, NFE2L2, RARRES1, CERS6, SETD3, BAIAP2L1, NKTR,
PYGB, SPAG9, MYBBP1A, TNPO1, PFKFB3, LRRK2, CD63, AKT3, TBK1, KLF3, TBC1D16, KLHL5, GFPT1, SEC24D, DNAJC3, GPCPD1, MYOF, ANKRD44, RBM47, TMEM184B, ATP6V0E1, DUSP16, PKM, NOVA1, MAP2K5,
HIP1, GLI2, SLC38A2, SLC39A11, RAB1A, PER2, LDHA, CA12, SMG6, RERE, TOM1L2, EFTUD2, CNOT2, TM4SF1, MACF1, CHORDC1, PLA2G4A, TENT4B, LRP1B, PTDSS2, SEC31A, SERPINE1, POU2F1, FBXL17, LGALS8,
MKLN1, TBCA, MYO1E, TCF12, LIMCH1, RPS27L, RPL26, YWHAB, SRSF10, KLF6, THSD4, TOP3A, CHKA, PTPRA, CYBA, H1-10, CDKL5, ARHGAP5, AKR1B1, TMEM156, CPPED1, PTPRG, TGOLN2, ATP2A2, CHFR,
TNFSF15, FBXL5, LTBP1, SEC61A1, ANK3, NBAS, EPS8, DOCK4, N4BP2L2, PTPRK, PHAX, GULP1, ITSN1, CPNE4, ABCC3, KLHL20, RPL28, NAP1L4, SYT1, P4HB, TPR, CHN1, ZNF652, LRBA, AGFG1,
DEAF1, TP63, RABEP1, ABR, SEPTIN9, HDGF, GALNT15, PTGS2, KCNT2, CSDE1, PLCB1, NT5C2, SCAPER, LHFPL2, DGKH, TCF25, FHIT, EYA4, NBEA, TMTC2, PLAUR, SCAF8, AHI1, AOPEP, SEMA3A,
ATXN1, ZBTB20, SLC23A1, PPCDC, MORF4L2, MVP, PARD3B, BMPR2, PRR14L, RPS14, FAM222B, ETF1, FN1, CYB5B, AKAP12, PPM1H, RPSA, UBXN2A, QKI, ZHX2, UNC13A, SH3KBP1, TAX1BP1, GARNL3, TPM4,
TXN2, CCDC57, ARHGAP17, UBC, HOMER2, C5, DLG1, AKAP13, ASH1L, GALNT10, MGAT5, PRKCA, CERT1, DYRK1A, CAMK2D, KIF13A, PLEKHH2, EPHX1, CFLAR, MARK3, SNX14, SLC2A13, PEAK1, CREM, YWHAG,
HPCAL1, PPP2R2D, FYRD1, PUM3, DDX52, ITSN2, SNRNP200, RHPN2, PPP6R3, ERGIC1, EPS15, USP53, TMC5, GPD2, TACC2, GOLGA4, PPP2R5E, RAI14, ELF2, CAMK2N1, CMIP, RIN2, ABCC1, TMEM135, SLC38A1,
CNTNAP3B, TANK, PDIA5, CHD7, NRG1, FUS, AGO2, PMEPA1, SERINC5, ZNF207, MYO9A, EZR, BTBD9, METTL15, UNK, RPL30, RILPL1, CLASP1, SESTD1, HERC4, GPATCH2L, ASTN2, MRTFA, RUFY2, ATP6V1D,
HSPA5, ZNF282, SPTBN1, ANKRD52, OSBPL3, PTK2, EIF4G1, MAVS, STAT3, USP36, FAM13A, TMEM87A, HGD, B4GALT1, CAPN2, BICC1, VMP1, LOC102724023, THRAP3, NINL, AREG, TLK1, PACS1, LUC7L, ATM,
EP300, CNNM1, PIP4K2A, IQGAP1, XPO7, MAPK1IP1L, KANSL1, YAP1, PTBP3, BMPR1B, RUSC2, POTEF, NME1, VPS35L, ABHD18, PTBP1, LARGE1, ATXN7L1, UBASH3B, CDC123, RPL23, RUFY1, EEF1A2, DNAJC11, SEC23A,
ETFA, PSME4, NUDT19, RPL29, TRAF3, TMEM230, UGDH, THRB, ABI2, CTDSPL, ARFGEF1, BCAS1, UTP6, SLC25A3, R3HDM1, EXOC2, WSB1, SIDT1, TLK2, HKDC1, THSD7A, UBE2O, COL4A5, GON4L, NR6A1,
TRAM1, IGF1R, CNTN1, ZC3HAV1, NEDD4, SSH1, VEZT, PRKAA2, LATS1, ARHGAP26, SH3D19, RPS6KA3, RALGAPA1, VCAN, KYNU, SMAD2, GRAMD1A, ZNF407, SRPK1, STAU2, GOLM2, CACNA1D, CCAR1, UBAP2
